Organism: Homo sapiens
Source: Harmonizome dataset Carcinogenome Chemical Perturbation Carcinogenicity Signatures
Set type: small molecule perturbation
Association: gene-small molecule perturbation associations by differential expression of gene following small molecule perturbation
Measurement: gene expression by L1000 assay

Increased expression (39):
PPARG, CIAO3, CYCS, MAP7, SNAP25, HPRT1, PAF1, INPP1, NUDT9, ANO1, EDN1, LOC122526780, ABCC5, RPP38, MYC, GNAI1, CLPX, BACE2, SMIM40, CXCR4, CEBPD, TIPARP, NFKBIE, DDIT4, UGDH,
ZW10, KIF14, DCUN1D4, TWF2, SOCS2, KIAA0040, PPP1R13B, MAST2, ADSS2, MBOAT7, NMNAT2, DYNLL1, MSTO1, TXNRD1

Decreased expression (25):
CCNB2 DHRS7 LDHD OXA1L SUPV3L1 SCAND1 PCCB CLTB IARS2 PCNA HSD17B11 ZMIZ1 AURKB SLC7A5 NRIP1 IDH1 CD7 FGFR4 BIRC2 MELK TBKBP1 NUSAP1 DNMT3A ATP6V0D1 TSPAN9

Gene set: CRCGN014_HEPG2_3H:H02
o-phenylenediamine.2hcl 40.8 um perturbation at 3 h in HEPG2 (Carcinogenome)
